Set: ELTD1 knockdown 96h HCC515
Species: Homo sapiens
Database: Enrichr library L1000 Kinase and GPCR Perturbations
Set type: genes differentially expressed after knockdown, knockout, mutation or overexpression of the named gene
Resource: https://clue.io/

Up-regulated or higher (300):
ABCD2, ABHD6, ACOXL, ACSF2, ADARB2, ADIPOR2, ADRA1A, AFAP1, AGBL3, AKAP11, ALPI, ALS2CL, AMELX, ANKRD36BP2, ANXA2, AP1AR, AP1S2, AP4E1, APAF1, APC, APOOL, ARFGEF1, ARRB1, ATG12, ATP6V0E1,
ATP8B3, ATXN7L1, AVPR1B, B3GALT2, B9D1, BBS7, BCL2L1, BCL3, BMP2K, BPESC1, BRCC3, BRD8, BTBD7, C1orf216, C5, C9orf40, CAB39, CACNA1E, CCDC144A, CCL17, CDH18, CDKL3, CDY1, CEBPA, CEP152,
CEP57, CFAP46, CHRNA10, COBL, COL2A1, COL8A1, CPEB3, CREBZF, CSN2, CSNK1D, CSPP1, CTAGE1, CXXC1, CYP2U1, DCUN1D2, DGKE, DKFZP547G183, DNAAF1, DPF3, DSTYK, DUSP14, EIF5A2, EPB41L1, EPB41L4A, EPB41L5,
EPO, ERC1, ERCC5, ETAA1, EXOC2, EYA1, FAM13C, FAM182B, FAM193A, FAS, FBXL18, FBXO4, FCGRT, FIP1L1, FLAD1, FLJ21369, FRMPD1, FUT5, GABPA, GBE1, GLO1, GLP2R, GLRA3, GOLGA2P5, GOLGB1,
GP5, GPR85, GSE1, GSTT1, GUCA1B, GUCY1A2, H1-10, H2BC15, H3C7, H4C7, HADH, HAUS6, HCG4, HCG9, HCRTR1, HDAC6, HDLBP, HERC2P3, HLA-DOA, HMBOX1, HNRNPA3P1, HOXA4, HSPB1, HUWE1, ID2,
IGBP1, IK, IKZF1, INVS, ITPA, KDM4C, KERA, KIAA0087, KIDINS220, KIF24, KIF26B, KIR2DL5A, KLHL20, KRT3, LAMB2, LAMTOR5, LDAH, LDHAL6B, LIG4, LINC00837, LOC100134713, LOC100287483, LOC100499177, LOC1720, LOC644450,
LPL, LTF, LY6G6E, LYRM9, MAGEA8, MAGEB3, MAL, MAP1LC3C, MAU2, MCF2L2, MED28, MEGF9, MFAP3L, MGC4859, MLL4, MMP27, MORC1, MRPS11, MRTFA, MS4A5, MSH4, MTMR8, MUC1, MXRA8, MYEF2,
MYH15, MYH7B, NDUFAF5, NDUFS4, NEU2, NISCH, NOL6, NOP14-AS1, NPHS2, NXF3, OGFOD2, OGN, OLAH, OR3A2, OR52A1, OR7A5, OR7E24, OVOL2, PAAF1, PBXIP1, PCBP1, PDCD5, PDE6C, PDX1, PFKL,
PHF3, PIGC, PIK3R3, PIP4K2B, PKD2L2, PLLP, PNMA2, PNRC1, POLM, POLR2F, POU1F1, POU3F4, PPARA, PPP4R3B, PRDM16, PREPL, PRKD3, PRKRA, PSG11, PURG, QPCTL, RAB27A, RAB4A, RAB9BP1, RAD21L1,
RAP2B, RAVER2, RFPL1, RHBG, RIPOR2, ROBO4, RPS14, RPSA, RXFP3, SAMD9, SCRN3, SDF2, SDHAF3, SEMA3D, SGCE, SLC25A14, SLC25A31, SLC39A9, SLC5A12, SLC6A2, SLIT1, SNAPC3, SNHG3, SNRNP70, SPACA1,
SPARCL1, SPATA6, SRC, SSTR2, ST3GAL1, STAMBPL1, STAU2, SYCE1L, SZT2, TAB1, TBC1D19, TBL3, TDP2, TFCP2L1, THAP9, TIGD6, TIMM17A, TMEM47, TMOD2, TRGV5, TRMU, TRPC5, TRPM6, TTLL3, TUBBP5,
TUBGCP5, UFL1, UNC5C, USP16, USP18, USP27X, VCX2, WDR77, XYLB, ZC3H7A, ZFP69B, ZMIZ2, ZNF165, ZNF174, ZNF197, ZNF37BP, ZNF471, ZNF500, ZNF549, ZNF674, ZNF675, ZNF780B, ZNF79, ZNF813, ZSCAN31

Down-regulated or lower (300):
AACS, AAK1, ABCC9, ACE, ACTL7A, ACTR5, ADAM12, ADAM19, ADCY1, ADM2, ADORA2B, ALG13, ALK, AMHR2, ANXA13, ARHGAP22, ARL4D, ARMH3, ASB8, ASIC1, ASIC3, ASIC4, ATP7B, ATPAF2, AURKB,
BAG6, BIRC5, BNIP1, BORA, BRSK2, C10orf88, CACNA1I, CACNB3, CAMK1, CAMSAP2, CASP10, CASP4, CATSPERZ, CD44, CDC25A, CDK5R1, CEP104, CEP83, CETN1, CHRNE, CHST12, CLEC2D, CLK3, CLOCK, CNTNAP1,
CNTNAP2, COL3A1, COLEC10, COLQ, CPN2, CRADD, CRTC1, CRYGC, CSPG5, CTC1, CYB561, CYFIP1, CYP2C19, CYP3A43, DCLRE1B, DDX31, DENND1C, DERL2, DIAPH1, DKKL1, DLGAP2, DLX4, DMP1, DNAH9, DNAJC22,
DOK2, DPP3, DPP6, DRD4, DTNB, DUSP8, DUSP9, DUX1, EDA2R, EEF1AKMT2, EIF2B1, ELK4, ETV7, EVPL, EXTL3, EYA2, FAM131A, FAM182A, FANCE, FBXW11, FEN1, FGF7, FKBP4, FNDC8, FOXN1,
FXN, FYCO1, GAS8-AS1, GBP1, GCGR, GDF11, GDF15, GFI1, GHRH, GJB1, GJB4, GLA, GMEB1, GNAS, GNL3L, GPD2, GPR25, GPR3, GPT, GSN-AS1, GTPBP3, GZMH, H2AC17, H4C4, HERC2,
HIF1AN, ICMT, IER3, IFNA17, IGHG1, IL2, IMMT, INTS8, IRF2, IRF8, ISCA1, ITGA2, JPH2, JPT2, KAT6A, KCNE1, KCNH6, KCNK7, KIAA0232, KIAA1654, KLF6, KLK15, KLRD1, KPNA1, KRT19P2,
KRT32, KRTAP5-9, KXD1, LGALS13, LHX5, LIM2, LIMK1, LINC01963, LINC03124, LOC100131298, LOC399904, LONRF3, LRIT1, LRRC20, LRRC8E, LTA4H, MAGEC2, MAP3K10, MAPKAPK2, MARK2, MATN4, MICAL2, MICALL1, MRNIP, MRTO4,
MTO1, MUM1, N4BP2L2-IT2, NAA35, NALF2, NCBP3, NEMP1, NTSR1, NUP160, NUP54, NUP85, NUP88, OCA2, ODF1, OR11A1, OR1E1, OR2B6, OR2J2, OR7C2, OSBP, OXT, PARG, PBX2, PCMT1, PCTP,
PDE1B, PDE3B, PDE6B, PHF20L1, PLEKHB2, PLOD3, PLXNB1, PLXNB3, POU2F2, POU6F1, PRELID3A, PRPS1L1, PRSS1, PRUNE1, PSMA1, PSMB4, PSMD2, PTGER1, RAB3GAP1, RACK1, RAD23A, RADX, RGSL1, RND1, RNH1,
RPL23A, RPL41, RPL6, RPS10, RPS29, RPS4X, RRAGC, RRH, RSPH6A, SAA3P, SAXO6, SCG2, SCNN1D, SEMA6D, SERPINB10, SERPINI2, SIGLEC5, SIX5, SLC26A10P, SLC26A4, SLC35F5, SLC6A7, SLC9A7, SMC5, SMPD1,
SNIP1, SNTB2, SPART, SPRY4, STK11, SYNGR3, SYNGR4, SYT17, SYT5, TAF5, TAP2, TBC1D30, TBX2, TBX6, TCTN2, TFAM, TG, TMBIM4, TNFSF11, TNK2, TPGS2, TPTE, TRIM33, TRIM48, TRMO,
TRPA1, TRPC7, TRPM2, TSKS, TSSC4, TUBA3C, TUBB1, TXNDC9, UGGT1, ULK1, UNC119B, UXS1, VGF, VIM, VPS37C, VWA7, WDR55, YJU2B, YWHAZ, ZFP37, ZNF132, ZNF322P1, ZNF391, ZP2, ZZEF1
